Organism: Homo sapiens
Source: Harmonizome dataset CMAP Signatures of Differentially Expressed Genes for Small Molecules
Set type: small molecule perturbation
Association: gene-small molecule associations by differential expression of gene following small molecule perturbation
Measurement: gene expression by microarray

Increased expression (99):
- EIF1 (eukaryotic translation initiation factor 1)
- RALGPS2 (Ral GEF with PH domain and SH3 binding motif 2)
- SCAI (suppressor of cancer cell invasion)
- RPL23AP32 (ribosomal protein L23a pseudogene 32)
- AP5Z1 (adaptor related protein complex 5 subunit zeta 1)
- BCL2L2 (BCL2 like 2)
- KRT19P2 (keratin 19 pseudogene 2)
- MED16 (mediator complex subunit 16)
- MYF5 (myogenic factor 5)
- UCHL1 (ubiquitin C-terminal hydrolase L1)
- HCFC2 (host cell factor C2)
- CHML (CHM like Rab escort protein)
- ALDH4A1 (aldehyde dehydrogenase 4 family member A1)
- SLC7A1 (solute carrier family 7 member 1)
- UBOX5 (U-box domain containing 5)
- MFAP3L (microfibril associated protein 3 like)
- SH3BP2 (SH3 domain binding protein 2)
- MAGEA3 (MAGE family member A3)
- SPON2 (spondin 2)
- DTX2 (deltex E3 ubiquitin ligase 2)
- KCTD17 (potassium channel tetramerization domain containing 17)
- SUZ12P1 (SUZ12 pseudogene 1)
- CSRP2 (cysteine and glycine rich protein 2)
- CORT (cortistatin)
- SMARCA4 (SWI/SNF related BAF chromatin remodeling complex subunit ATPase 4)
- NSD3 (nuclear receptor binding SET domain protein 3)
- PHKA2 (phosphorylase kinase regulatory subunit alpha 2)
- CTNND2 (catenin delta 2)
- SKIC8 (SKI8 subunit of superkiller complex)
- ATXN7L3B (ataxin 7 like 3B)
- BAZ1B (bromodomain adjacent to zinc finger domain 1B)
- PTAFR (platelet activating factor receptor)
- ZNF696 (zinc finger protein 696)
- LMNA (lamin A/C)
- DTNA (dystrobrevin alpha)
- ALDH3B1 (aldehyde dehydrogenase 3 family member B1)
- GUSBP3 (GUSB pseudogene 3)
- IFT27 (intraflagellar transport 27)
- ABHD17B (abhydrolase domain containing 17B, depalmitoylase)
- RRP12 (ribosomal RNA processing 12 homolog)
- TMEM45A (transmembrane protein 45A)
- SMAD5 (SMAD family member 5)
- KCNS1 (potassium voltage-gated channel modifier subfamily S member 1)
- MTCP1 (mature T cell proliferation 1)
- TRIM33 (tripartite motif containing 33)
- OAS3 (2'-5'-oligoadenylate synthetase 3)
- RPL35A (ribosomal protein L35a)
- IL6ST (interleukin 6 cytokine family signal transducer)
- TRIL (TLR4 interactor with leucine rich repeats)
- ARHGAP26 (Rho GTPase activating protein 26)
- RGS10 (regulator of G protein signaling 10)
- N4BP3 (NEDD4 binding protein 3)
- NFIB (nuclear factor I B)
- FARS2 (phenylalanyl-tRNA synthetase 2, mitochondrial)
- MAMLD1 (mastermind like domain containing 1)
- SLPI (secretory leukocyte peptidase inhibitor)
- AKAP11 (A-kinase anchoring protein 11)
- ZNF304 (zinc finger protein 304)
- ALDH1L1 (aldehyde dehydrogenase 1 family member L1)
- CWF19L1 (CWF19 like cell cycle control factor 1)
- HTR6 (5-hydroxytryptamine receptor 6)
- PAFAH2 (platelet activating factor acetylhydrolase 2)
- INO80D (INO80 complex subunit D)
- KLHL22 (kelch like family member 22)
- HR (HR lysine demethylase and nuclear receptor corepressor)
- YTHDC1 (YTH N6-methyladenosine RNA binding protein C1)
- NPAT (nuclear protein, coactivator of histone transcription)
- DUSP2 (dual specificity phosphatase 2)
- TRMT9B (tRNA methyltransferase 9B (putative))
- MPZ (myelin protein zero)
- HS3ST2 (heparan sulfate-glucosamine 3-sulfotransferase 2)
- AMPD3 (adenosine monophosphate deaminase 3)
- RARA (retinoic acid receptor alpha)
- MAP3K5 (mitogen-activated protein kinase kinase kinase 5)
- HLCS (holocarboxylase synthetase)
- KDM4C (lysine demethylase 4C)
- ATF6B (activating transcription factor 6 beta)
- LAMP1 (lysosome associated membrane protein 1)
- ITGB5 (integrin subunit beta 5)
- SYT12 (synaptotagmin 12)
- FZR1 (fizzy and cell division cycle 20 related 1)
- AKIP1 (A-kinase interacting protein 1)
- DNAI2 (dynein axonemal intermediate chain 2)
- CCDC85B (coiled-coil domain containing 85B)
- CLGN (calmegin)
- MTA2 (metastasis associated 1 family member 2)
- OCA2 (OCA2 melanosomal transmembrane protein)
- CPED1 (cadherin like and PC-esterase domain containing 1)
- ZFHX4 (zinc finger homeobox 4)
- KLK13 (kallikrein related peptidase 13)
- PLEKHF1 (pleckstrin homology and FYVE domain containing 1)
- LRRFIP1 (LRR binding FLII interacting protein 1)
- MOCS1 (molybdenum cofactor synthesis 1)
- GLS (glutaminase)
- AR (androgen receptor)
- COL13A1 (collagen type XIII alpha 1 chain)
- CORO7 (coronin 7)
- FGFR2 (fibroblast growth factor receptor 2)
- ETNK2 (ethanolamine kinase 2)

Decreased expression (96):
- BIRC7 (baculoviral IAP repeat containing 7)
- TNFRSF14 (TNF receptor superfamily member 14)
- PHEX (phosphate regulating endopeptidase X-linked)
- FKBP10 (FKBP prolyl isomerase 10)
- TRIM21 (tripartite motif containing 21)
- SMG9 (SMG9 nonsense mediated mRNA decay factor)
- KYAT1 (kynurenine aminotransferase 1)
- PPT2 (palmitoyl-protein thioesterase 2)
- SERPINF1 (serpin family F member 1)
- UNC119 (unc-119 lipid binding chaperone)
- TRABD (TraB domain containing)
- DGAT1 (diacylglycerol O-acyltransferase 1)
- LAMB3 (laminin subunit beta 3)
- LRRC61 (leucine rich repeat containing 61)
- ZNF767P (zinc finger family member 767, pseudogene)
- NFKBIL1 (NFKB inhibitor like 1)
- RHPN1-AS1 (RHPN1 antisense RNA 1)
- CHMP6 (charged multivesicular body protein 6)
- GRB7 (growth factor receptor bound protein 7)
- CLCF1 (cardiotrophin like cytokine factor 1)
- EMID1 (EMI domain containing 1)
- H2BC17 (H2B clustered histone 17)
- EGFL7 (EGF like domain multiple 7)
- SLC20A2 (solute carrier family 20 member 2)
- DEAF1 (DEAF1 transcription factor)
- CCNO (cyclin O)
- H2AC14 (H2A clustered histone 14)
- SLC26A2 (solute carrier family 26 member 2)
- ERO1A (endoplasmic reticulum oxidoreductase 1 alpha)
- IPO8 (importin 8)
- ZNF574 (zinc finger protein 574)
- LHX1 (LIM homeobox 1)
- R3HCC1L (R3H domain and coiled-coil containing 1 like)
- RAC3 (Rac family small GTPase 3)
- CGA (glycoprotein hormones, alpha polypeptide)
- ZDHHC14 (zDHHC palmitoyltransferase 14)
- JMJD4 (jumonji domain containing 4)
- RNF121 (ring finger protein 121)
- SCN1B (sodium voltage-gated channel beta subunit 1)
- OLFML3 (olfactomedin like 3)
- PLEKHM2 (pleckstrin homology and RUN domain containing M2)
- PCDHB3 (protocadherin beta 3)
- TICAM1 (TIR domain containing adaptor molecule 1)
- HYI (hydroxypyruvate isomerase (putative))
- EXO5 (exonuclease 5)
- ZNF446 (zinc finger protein 446)
- CLDN15 (claudin 15)
- INCENP (inner centromere protein)
- PLEKHB1 (pleckstrin homology domain containing B1)
- ZNF250 (zinc finger protein 250)
- MPI (mannose phosphate isomerase)
- GEMIN8 (gem nuclear organelle associated protein 8)
- ALPK1 (alpha kinase 1)
- NKX3-2 (NK3 homeobox 2)
- TUBG2 (tubulin gamma 2)
- NPM3 (nucleophosmin/nucleoplasmin 3)
- CEBPA (CCAAT enhancer binding protein alpha)
- PLCB3 (phospholipase C beta 3)
- RECQL4 (RecQ like helicase 4)
- LHX6 (LIM homeobox 6)
- FBXO31 (F-box protein 31)
- DYRK3 (dual specificity tyrosine phosphorylation regulated kinase 3)
- PRKACG (protein kinase cAMP-activated catalytic subunit gamma)
- FAM204A (family with sequence similarity 204 member A)
- NDE1 (nudE neurodevelopment protein 1)
- COX6A2 (cytochrome c oxidase subunit 6A2)
- INKA2 (inka box actin regulator 2)
- DHX35 (DEAH-box helicase 35)
- SMPD2 (sphingomyelin phosphodiesterase 2)
- PPFIA3 (PPFI scaffold protein A3)
- CA11 (carbonic anhydrase 11 (inactive))
- SLC68A1 (solute carrier family 68 member 1)
- SH2D4A (SH2 domain containing 4A)
- ST3GAL5 (ST3 beta-galactoside alpha-2,3-sialyltransferase 5)
- C22orf46P (chromosome 22 open reading frame 46, pseudogene)
- SLC35C1 (solute carrier family 35 member C1)
- MYO19 (myosin XIX)
- BMP4 (bone morphogenetic protein 4)
- TPST2 (tyrosylprotein sulfotransferase 2)
- AMT (aminomethyltransferase)
- EXD3 (exonuclease 3'-5' domain containing 3)
- WDCP (WD repeat and coiled coil containing)
- ALKBH4 (alkB homolog 4, lysine demethylase)
- GLI3 (GLI family zinc finger 3)
- ERN2 (endoplasmic reticulum to nucleus signaling 2)
- LRRC37A2 (leucine rich repeat containing 37 member A2)
- TMC7 (transmembrane channel like 7)
- BAHCC1 (BAH domain and coiled-coil containing 1)
- GABRB2 (gamma-aminobutyric acid type A receptor subunit beta2)
- FSTL3 (follistatin like 3)
- SLC2A8 (solute carrier family 2 member 8)
- ARRB1 (arrestin beta 1)
- CD1A (CD1a molecule)
- ARL15 (ARF like GTPase 15)
- SNAI2 (snail family transcriptional repressor 2)
- AP3M2 (adaptor related protein complex 3 subunit mu 2)

Gene set: fusidic acid-2647
